Gene list: NR1H2 knockdown 96h HT29
Species: Homo sapiens
Database: Enrichr library L1000 Kinase and GPCR Perturbations
Set type: genes differentially expressed after knockdown, knockout, mutation or overexpression of the named gene
Resource: https://clue.io/

Up-regulated or higher (300):
PCSK6, FAM86C1P, TGFBRAP1, ARHGEF15, MYO19, PLCH1, PREX2, RELB, OR2F1, ABCG4, CLCN2, RPS4X, CREB3L1, TBCB, KRT36, LRRC36, ZNF609, DELEC1, DRD5, TMEM147, LARS1, ZNF580, BCKDK, OR1G1, ZNF236,
OR2S2, TNXB, HPS1, RSPH14, CD300C, ADAM29, TGM2, PVT1, CARD10, MNAT1, ST20, KAZALD1, ACR, HCP5, PLTP, ZFYVE9, MMP26, NPC1, DUS1L, RFX1, FGF21, TNR, MAPK11, PAPOLA, SIGLEC7,
LUZP4, PKN2, CABP5, WWP2, VAC14, CACNA1G, TNK1, RBP3, KRTAP1-1, SFTPC, FLJ20712, AKIRIN2-AS1, METRN, EIF4G3, ZNF324B, LRCH1, ARSD, VENTX, POLR3D, SDK2, HERC2P3, SEMA4G, FBXL8, WSCD2, MMP19,
TTC38, LGALS4, FAXDC2, DNAH2, IFT54, TRMO, OPN1SW, TXNDC9, PPBPP2, VPS13D, RASGRP2, CLOCK, CCT3, KLHL18, SPATA31F2P, GLRX3, URB1, OR5I1, CCT8L2, MTOR, NPAS3, MBIP, PEX10, CNTN5, ODAD2,
SEC24D, ATP11A, ITPA, TACR1, RCVRN, KCNA10, MS4A5, DOCK5, CPVL, MRTFA, TLR8, TAAR3P, TALDO1, PTPRT, GCC1, VIPR2, MYCNOS, DRICH1, CHRNA2, PPARA, PDGFB, KIR3DX1, FASLG, USE1, EIF4E2,
MEIS2, SLC49A3, PGK2, UBE3A, GRIN2C, FARS2, DNPH1, PDLIM7, SLC5A4, OR12D3, GADD45B, OR7E24, LINC02249, EFR3B, MYC, RPL39L, INSL6, DCHS2, TDRKH, TBX21, KIAA0509, TMEM212, HCN4, STAG3L4, TRIM15,
RPL13, H4C7, HEATR3, ADPGK, DUS4L, FLJ13224, C5AR2, TAAR5, ATP1B4, LAMA1, ELP3, TAP2, MAPKBP1, IRS4, CCL16, EFCAB6, WNT8B, PREP, ADAMTS20, SEC22B, ANGEL1, EYA3, MYBPC3, CHRNA4, ABO,
BTN2A3P, ESRRB, SLC9A3, PDE1C, SDC1, GRIN2B, NUP214, AGTR2, CNTLN, CHIA, ZNF7, BTNL3, EPHA3, AMFR, LSM12, PIGL, PRELP, DNAJA4, ZNF507, HTN3, CTAGE1, TCTN1, RPS19, SCAND2P, PLCB2,
CEBPA, SMCP, FLJ11292, FOXB1, SCN10A, RPS10, NTM, KIR3DL3, CYLC1, KRTAP1-3, USP29, DUS2, RPS14, CHERP, TTC21B, DNAI2, TIAM2, CCAR2, KRTAP9-9, MAGEL2, HEXA, OPCML, SIL1, XCR1, RAP1GAP,
MED14, NCLN, P4HA2, AARSD1, KLF5, LILRA1, LIPA, ENOX1, MPI, ANXA6, KRTAP4-7, RPLP1, C22orf46P, NOX3, RPL27, MSH4, PIWIL2, GFRA2, MAPKAPK5-AS1, SPICE1, MMP28, ITGB5, HFE, SPDEF, LOC100130331,
NR6A1, MNX1, SNX13, RIOK2, RPL24, CCDC40, RPAIN, TRPC2, CFAP43, LOC441601, FBXL4, GK, RPS8, CRYGD, SHOX, IGF2R, DDAH1, RAB31, LPO, AFG2B, PFKFB4, ZBTB11, SLC25A42, TUBA8, SCN11A,
ITGAX, FOXA2, GAGE1, ASL, MC5R, CXCR5, FMO6P, PCDHA2, BCKDHB, FOXD2, B3GALT5, RAPSN, BCL2L14, RAB2A, ERCC4, GON4L, EML2, KLHL35, TIPARP, RPS23, PTPRJ, UBE2D1, RPL7, SMCO4, TTC22

Down-regulated or lower (300):
AAK1, ADGRB3, AIRE, AOC2, ARMC7, ARMC8, ARR3, ATG3, ATP6AP1, ATXN7L1, AZGP1P1, BIRC5, BMP10, BMP8B, BPNT1, BRF1, BTBD7, BTRC, C1orf35, C2CD2L, CALCR, CASP10, CCDC186, CCDC57, CCKAR,
CCL2, CCL27, CCND3, CD2BP2, CDC14A, CDC45, CDCA8, CDK13, CDK20, CDON, CELSR1, CENPO, CEP170B, CEP41, CEP97, CHAF1A, CHRNA10, CLEC4M, CLN5, COL11A2, COQ8B, CRYBA1, CRYGB, CSN1S1, CTNNA3,
DCAF11, DCAF17, DCAKD, DDX31, DDX43, DDX56, DGCR5, DGCR8, DLG2, DND1, DOT1L, DSCC1, DYRK1A, EDA, EEF1A1, ELL, ELP5, EPB41L4A, EPO, ERC2-IT1, ESPL1, EZH2, FAM106A, FAM174C, FBXL18,
FCN2, FER1L4, FEZF2, FOXM1, FRS3, FUT9, GABRA3, GABRR1, GATA2, GDAP2, GIP, GIT2, GP6, GPATCH4, GPR176, GPR32, GPR75, GRM1, GRM8, H2AC15, H2AX, H4C4, HCRTR1, HDAC2, HEATR1,
HERC3, HERC4, HIF1AN, HJURP, HNRNPA3P1, HOXA2, HOXD3, HRH4, HSD17B10, HSF1, HYAL4, IAPP, IDS, IFT22, IGH, IKZF1, IL12A, IL23A, IL33R, IL5RA, INPP5K, INTS15, IP6K1, KCNAB3, KCNH1,
KCTD13, KIF2C, KIF4A, KLF13, KRT84, KXD1, L2HGDH, L3MBTL1, LAMA4, LANCL2, LDAF1, LDB1, LINC01558, LOC100129648, LOC257152, LOC729799, LRIT1, LRRC14, MAPK13, MATR3, MAU2, MCM5, MIA2, MID2, MIR600HG,
MRPS2, MTERF4, MTF1, MYBBP1A, MYBL2, MYO10, MYO3A, MYO5A, N4BP2L1, NCAM1, NCAPH2, NCSTN, NDUFAF7, NFKBIB, NIN, NR2C2, NR2F6, NTSR2, NUBP1, OPRM1, OR10C1, OR12D2, OR2B6, ORC4, OXSR1,
P2RY4, PACRG, PADI4, PARP11, PATZ1, PAX9, PCDHB1, PCDHGA1, PCDHGA11, PCDHGA3, PCDHGA9, PCDHGC3, PDC, PDE6H, PHC3, PHF24, PHF8, PIGC, PKD2L2, PKP4, PMCH, POFUT2, POU3F3, POU6F1, PPM1A,
PPM1G, PPP1R26, PRDM13, PRKAA2, PRKAR2B, PRO2964, PSG2, PTCD3, PTGES3, PTPRCAP, RAD51, RAD51B, RAD54L, RAD54L2, RASSF8, RBM12B-AS1, RCAN3, REXO4, RGS6, RNF25, RNF7, RPL19, RPL7A, RPS12, RPS13,
RPS24, RUNX2, SAP130, SBSPON, SCMH1, SEC24B, SENP5, SETD4, SGTA, SHMT1, SIGLEC5, SLC17A2, SLC25A16, SLC61A1, SLC66A3, SLC9A2, SLITRK2, SNTG2, SPACA1, SPIN1, SPRYD7, SRRT, ST8SIA2, STAB2, STK4,
SUGP1, SUMO4, TAF1B, TAF2, TAS2R7, TCHH, TCP10L3, TELO2, THRA, TIMELESS, TIMM23, TLE1, TMCO1, TMEM156, TMEM222, TMEM238L, TNFSF11, TNN, TRAIP, TRIM17, TROAP, TRPC3, TRPC7, TSR2, TTTY14,
TUBA1B, TUBBP5, TXLNG, UBE2I, UEVLD, USP10, UTP18, WIPI2, WRAP73, YY2, ZBTB7A, ZER1, ZFY, ZNF235, ZNF280B, ZNF362, ZNF432, ZNF460, ZNF471, ZNF493, ZNF500, ZNF549, ZNF613, ZNF696, ZSCAN16
